# BRD-K12502280_TG-101348_PC3_24_h_3.33_um

Organism: Homo sapiens
Source: Harmonizome dataset LINCS L1000 CMAP Signatures of Differentially Expressed Genes for Small Molecules
Set type: small molecule perturbation
Association: gene-small molecule associations by differential expression of gene following small molecule perturbation
Measurement: gene expression by L1000 assay

Increased expression (27):
CD14, MAPT, KRT7, 1060P11.3, CST7, BCL2A1, ALDH3A2, CA12, TRAP1, DLK1, MXRA5, NTRK2, KRT8, BIK, SERPINB2, CGA, CAPN1, DNAJC12, ROBO1, MCF2L, CHST15, ALCAM, MYOF, CLU, CSF2RB,
GPER1, CDKN2A

Decreased expression (41):
- NPTX2 (neuronal pentraxin 2)
- A2M (alpha-2-macroglobulin)
- USP6NL (USP6 N-terminal like)
- NDNF (neuron derived neurotrophic factor)
- MGLL (monoglyceride lipase)
- GDF15 (growth differentiation factor 15)
- BEX1 (brain expressed X-linked 1)
- DENND1B (DENN domain containing 1B)
- IFI44L (interferon induced protein 44 like)
- PTGER4 (prostaglandin E receptor 4)
- F2RL1 (F2R like trypsin receptor 1)
- TBX2 (T-box transcription factor 2)
- CCP110 (centriolar coiled-coil protein 110)
- EFEMP1 (EGF-like fibulin extracellular matrix protein 1)
- SSBP2 (single stranded DNA binding protein 2)
- NINJ2 (ninjurin 2)
- NEFL (neurofilament light chain)
- GOLM1 (golgi membrane protein 1)
- SIK1 (salt inducible kinase 1)
- CRP (C-reactive protein)
- RTN1 (reticulon 1)
- GNA15 (G protein subunit alpha 15)
- FGB (fibrinogen beta chain)
- ENO2 (enolase 2)
- SPINK1 (serine peptidase inhibitor Kazal type 1)
- SPP1 (secreted phosphoprotein 1)
- IGHD (immunoglobulin heavy constant delta)
- TIAM1 (TIAM Rac1 associated GEF 1)
- PBX3 (PBX homeobox 3)
- SDC1 (syndecan 1)
- CCN2 (cellular communication network factor 2)
- CRISP3 (cysteine rich secretory protein 3)
- CGRRF1 (cell growth regulator with ring finger domain 1)
- CYP4B1 (cytochrome P450 family 4 subfamily B member 1)
- CXCR4 (C-X-C motif chemokine receptor 4)
- GSTA1 (glutathione S-transferase alpha 1)
- SRGN (serglycin)
- ACTA2 (actin alpha 2, smooth muscle)
- MAOA (monoamine oxidase A)
- DSE (dermatan sulfate epimerase)
- UCHL1 (ubiquitin C-terminal hydrolase L1)
